Allyl Alcohol-16 mg/kg in Saline-Rat-Bone marrow-1d
Rattus norvegicus, Enrichr library DrugMatrix

Set type: genes differentially expressed in rat or human cells and tissues after a compound
Resource: https://ntp.niehs.nih.gov/drugmatrix/

Up-regulated or higher (364):
RGD1561181, Efr3a, Micos10, Cops9, Canx, Lsp1, Psmb10, Syk, Banf1, Ubqln4, Calm2, Map2k1, Cope, Med10, Dhrs11, Glmp, Atp6v0b, Gar1, Rheb, Ppp3r1, Mbd3, Kansl1l, Osbpl9, Macroh2a1, S100a4,
Plcl2, Apoa1, Ap1s2, Serf2, Pnp, Arhgdib, Etf1, Creb1, Gdi2, Tmcc2, Hemgn, Sec22b, Spc25, Rpl10a, Atp6v1c1, Capg, Timm13, Axin1, Psma1, Bri3, Rpl10, Alox5ap, Sit1, Glod5, Fech,
Hnrnpa1, Cdc25b, Emc10, Apeh, Atp5po, Zfp36l2, Kel, Tprg1l, Pttg1ip, Ndufb8, Brms1, Med1, Arpc1b, Lamp2, Slc7a1, Ca3, Tor1aip1, Asic3, Copb2, Eif4e2, Nedd4, Tubb5, Tmed10, Ppp4r1, Sft2d1,
Myo1g, Btg2, Gbe1, Fcnb, Mogs, Alas2, Ahcy, Icam2, Nap1l4, Cenpt, Dynll1, Fmnl1, Khk, Timm23, Serp1, Ucp2, Tspan8, Anapc2, Atp5pb, Rraga, Nubp1, Lrg1, Cd36, Hspa8, Urah,
Ppp1cb, Anapc5, Git2, Septin9, P4hb, Ccna2, Stap1, Degs1, Cog2, Mpst, Cebpd, S100b, Hip1r, Pld2, Phospho1, Ostf1, Ctss, Coa5, Rpl39, Sdf4, Ccdc47, Cyb5a, Prc1, Samm50, LOC685548,
Bsg, Acyp1, Cd74, Cse1l, LOC366772, Tmem176a, Trappc2, Ctsz, Cnppd1, Hspa2, Spc24, Mob1a, Sh2d3c, Smim14, Csde1, Pip4k2a, Spcs3, Col10a1, Mgat3, Pitpnb, Fcf1, Fam3a, Slc7a7, Fcgr1a, Rcor1,
Usp3, Supt16h, Cdr2, Ppp1r18, Popdc2, Trim28, Snx3, Zfp384, Grk2, Ldha, Zfp36, Rack1, Fcna, Comp, Bsdc1, Ndufb11, Rab27a, Rps15, Gpsm3, Srsf5, Cd48, Arl5c, Ppp2r1b, Bpgm, Cox14,
Lrpap1, Nkg7, Psmd13, C1qbp, Tfrc, Gadd45a, Pole4, Hopx, Rb1, Laptm4b, Hmgb2, Iah1, Cybc1, Grn, Srrm2, Cox7a2l, Rhoa, LOC100912041, Lyz2, Psmb7, Mpp1, Vim, Tuba1b, Cox19, Itgb2,
C5ar1, Vps36, Dennd4b, Fth1, Sdhb, Ccni, Dapk1, Srd5a3, Nlgn2, Hnrnpf, Nudt21, Tmpo, Nedd8, Dstn, Adora3, Lbr, Psmb9, Anxa1, Babam2, Adam15, G6pd, Inpp5f, Fos, Slc48a1, Col9a2,
Cc2d1b, Gusb, Cyb561a3, Alox15, Psmb3, Nploc4, Cbfb, Pgls, Mat2b, H1f0, Rnf10, Grpr, Maf1, Pgk1, Mmp9, Cpne3, Lilrb4, Trap1, Irf5, Bcas2, Ndel1, Wipf1, Srgn, Pycard, Cotl1,
Golga7, Sert1, Gypc, Akr1a1, Tyrobp, Creg1, Tram1, Mag, Dctpp1, Tomm22, Tgfbr1, Cndp1, Myadm, Plac8, Polr2g, Lars1, Prph, Vps29, Bloc1s2, Nup88, Abi1, Cd37, S100a9, Tsn, Psmd6,
G0s2, Rhog, Atp5mc2, Trir, Parl, Selenbp1, Cggbp1, Ubl4a, Eif4g2, Aph1a, Tle5, Nxt1, Eif4a1, Puf60, Ctbp1, Pgam1, RT1-Da, Usp38, Ly86, Unc93b1, Cd63, Cdc42, Ypel3, Gyg1, Eif3g,
Gtf2b, Rmnd5a, Ifit1, Lamtor1, Use1, Ssr2, Atp1b3, Ppp1cc, Lcn2, Psmd3, Acsl4, Larp7, Rpl12, Npc2, Dennd5a, Ldhal1, Uso1, Rgs2, Gng2, Sec11a, Nsmaf, Bnip3l, Hck, Prdx2, Timm8a1,
Hapln1, Pitpnm1, Atp6ap2, Ier2, Bzw1, Fbxl5, Psme1, Septin1, Papss1, C1h11orf58, Gars1, Tmed7, Plrg1, Pcna, Hmga2, Hp, Gda, Ube2z, Prkd2, Stradb, Znrf1, Cd302, Copz1, Fastkd2, Hipk1,
RGD1563521, Adprs, Arap1, Acp5, Gorasp1, Slc7a9, RT1-DMb, Ndufs7, Gadd45gip1, Ppp1ca, Rps19, Ca2, Rtl8a, Lamp1

Down-regulated or lower (236):
Kcnn4, Stmn1, Akap17a, Cic, Ip6k1, Snrpb, Cib1, Snrpel1, Rasa3, Mrps5, Jchain, Uqcrh, Sparc, Alad, Mrps35, Dnajc9, Gstp1, Rbpms2, Notch2, Atp5mf, Myh9, Ikzf5, Haus4, Btf3, Furin,
Cdca4, Wbp2, Pdzd11, Hmgn1, Prf1, Ndufb7, Hal, Pdlim1, Tubb4b, F5, Kcna2, Atp5mc1, Cfl1, Rps17, Syvn1, Cltc, Stk38, Xpo1, Nme1, Pecr, Atp5f1c, Pck2, Ddx6, Rrp7a, Rpl6,
Psmb4, Smndc1, Slu7, Serbp1, Cmpk1, Psmd2, Cdk11bl1, Jkamp, Auh, Cdc50a, Lsm5, Rsrc2, Cirsr, Tsc22d4, Ankrd13c, Fgl2, Hk1, Igfbp5, Ptpn18, Fam120a, Cnpy3, Wdr1, Etfb, Xpo7, Rpl35a,
Rbbp6, Pglyrp1, Kdelr1, Guk1, Lrrfip2, Rpl13a, Ghdc, Taldo1, Rpl23, Cr1l, Atg12, Tbca, Cops4, Gp5, Ccr5, Mier1, Cavin2, HIAT1, Clta, Gmfg, Fbl, Fam76a, Gsta2, Dync1i2, Cdv3l1,
Ybx1, Zfp469, Tollip, Nop58, Rsad2, Lage3, Larp4b, Tpm2, Septin5, Nap1l1, Pts, Hnrnpk, Ran, Spop, Col1a1, Zfp36l1, Emc3, Mxd4, RBMXRT, Lig1, Cks2, LOC690109, Ppie, Rai14, Dut,
Hmbs, Carhsp1, Map4k3, Rps10, Memo1, Sbk1, Lig4, Hmgb1, Morc3, Lsm14a, Os9, Chchd3, Vdac3, Ptpa, Mif, Ndufa3, Txn1, Ybx3, Sh3bgrl3, Lyl1, Lamtor2, Cdh1, Atp5f1a, Eif3a, Vps51,
Kat2b, Gpnmb, Pabir1, Ndufa5, Cnn2, H2az2, Gpcpd1, Tmem14c, Atp5mc3, Luc7l2, Smap2, Trappc13, Dalrd3, Lrba, Rps8, Slc30a9, Zc3h15-ps3, Nfe2, Scamp2, Ube2j2, Mmp14, Ipo7, Rpsa, Slc40a1, Rps6,
Mcm5, Tacr1, Pcbp1, Rbbp7, Ptpn11, Stip1, Adora1, Prpf38b, Ywhah, Ewsr1, Hnrnpm, Son, Tmod3, Katnbl1, Tln1, Cxcl12, Rbm39, Ctse, Tacc3, Rps20, Dnase1l3, Nup107, Tceal8, Hspe1, Nme2,
Nsun2, Ggh, Atp2b1, Prg2, Nop10, Sdcbp, Rnps1, Vps4a, Dhrs1, Otud4, Mki67, Tsc2, Rpl32, Tpt1, Rps5, Cbln2, Vdac2, Tcf19, Ibsp, Pklr, Rpia, Tnc, Fam117a, Pacc1, Vwf,
Sub1, Eef1b2, Cdk1, Kmt2c, Npy, Rps7-ps20, Eif5b-ps1, Ttyh3, Rps11, Pnrc2, LOC120102456
